KU-C104127
Homo sapiens, Enrichr library LINCS L1000 Chem Pert Consensus Sigs

Set type: genes differentially expressed after treatment with a drug or compound
Resource: https://maayanlab.cloud/sigcom-lincs/#/Download

Up-regulated or higher (245):
ACAA2, ACP5, ACSL1, ACTA2, ACTR10, ADM, ADRM1, AKR1C1, AKR1C2, AKR1C3, ALCAM, ALDH1A1, ALDH1A3, AMPD1, AP1S1, AP5M1, APMAP, APOD, AQP1, AREG, ARMCX3, ARMCX6, ARPC5L, ATF5, ATG3,
AZGP1, BIN1, BTBD3, C4BPA, CAST, CCL18, CCNB1, CD93, CD99, CDC20, CFH, CHEK2, CKS1B, CKS2, CLDN8, CNR1, COL15A1, COMMD8, CPEB1, CRYAB, CRYM, CSRP3, CTBP2, CTSS, CYBA,
CYP2A6, CYP2J2, CYTL1, DBI, DCN, DHTKD1, DIO2, DKK1, DKK3, DPP8, DUSP2, E2F2, EGF, EGR2, EGR3, EIF1AY, EIF3G, EIF5, ELF5, EPS8, ERBIN, EREG, ERGIC2, ERP44, ESRP1,
FABP7, FBXL12, FIS1, FTH1, G6PD, GALNT7, GCLM, GINS2, GLRX2, GNG11, GPNMB, GPR137B, GPX2, GRB14, GRWD1, GUCY1B1, HMGCS2, HMOX1, HOMER1, HOPX, HPGD, HSD11B1, HSD17B2, HSPA2, HSPH1,
HTATIP2, IARS2, IGF1, IGF2BP3, IL12RB2, IL13RA2, IL1R1, IPO13, ITPRID2, KLHL41, KMO, LAGE3, LAT2, LBP, LGALS3, LTF, LUM, LY6E, MAD2L1, MAFB, MAFG, MAN2A1, MARCO, MB, MCM5,
MCM7, ME1, MFAP5, MICU2, MME, MMP7, MOXD1, MRPL15, MRPS2, MTERF3, MYBPC1, MYBPC2, MYH11, MYL2, MYO1D, MYOM2, MYOT, MYOZ2, NDNF, NFASC, NIF3L1, NLGN4X, NOL3, NQO1, NR4A1,
NRCAM, NRN1, NUDCD3, NUDT9, ORC5, OSR2, OXTR, PCDH9, PCNA, PDE4DIP, PDLIM5, PERP, PFDN4, PHLDA2, PHTF2, PIP, PIR, PLCB4, POPDC3, PPM1A, PPP2R3C, PQBP1, PROM1, PRRG1, PSMA2,
PSMB10, PTHLH, PTPN13, PTPN3, PUDP, PUF60, PYROXD1, RAB32, RAB40B, RAD23B, RB1, RBM3, RDX, RHOBTB3, RNF103, RNF167, ROPN1B, RPS6KA5, RRP8, RUFY3, S100P, SAR1B, SCGB1D2, SEC16A, SETX,
SFTPA2, SFTPB, SGK1, SIKE1, SLC26A3, SLC27A3, SLC7A11, SMC2, SMPDL3A, SP3, SPINK2, SRSF1, SSPN, ST18, SUV39H1, TAGLN2, TCIM, TDO2, TMEM243, TMEM47, TMEM70, TNFRSF17, TNNC1, TP63, TRIP13,
TSC22D2, TSPAN8, TSPYL5, TTN, TUBB4B, TXN, TXNDC9, UBE2D3, UBE2S, UCHL1, UEVLD, UGDH, UGT2B28, UNC50, UPP1, UXT, VPS35, WASL, WNT5A, ZNF410

Down-regulated or lower (244):
SAMSN1, CHST15, MDK, BEX1, NVL, TCF4, AFF1, VSNL1, MACF1, IFITM3, SCNN1A, PRTN3, C5AR1, LDB2, BASP1, CKB, FKBP11, PAN2, CDKN2C, CSRP1, SESN1, FYB1, NPIPA1, PALM, SERPINB3,
PRSS21, COL9A3, MTA1, CD69, SERPINB1, COG7, LETMD1, CRABP2, NBL1, SIK1, ASXL2, MS4A3, GPX3, RHCG, KLRK1, CERS6, C1RL, CALR, CD74, RNF10, COXFA4L2, APOBEC3G, FAM234B, SEMA3B, VAV3,
KRT18, NBEAL2, CPA3, TOPORS, EPHB6, PER1, LIN28A, TESMIN, APOC3, APLP2, PAK1, PLAC8, COL2A1, ZDHHC11, COPZ1, LEF1, BPTF, RAB4A, ID1, AZU1, ITIH2, RPN2, LYST, MED1, PHC1,
GALNT11, DLK1, NR2F6, SOX11, MAPKAPK5, CD9, HLA-DQA1, AFP, MMD, OS9, SPOCK2, RBP1, SIRT3, PRKCA, PEBP1, AKAP12, PEG3, NMU, SNX10, ZNF43, SUSD4, APOA2, CEP70, VNN1, PGGHG,
FCGRT, KLK7, RHOB, SV2A, RBP4, HSD17B11, COL6A1, PXDN, FLOT1, LTBP1, TM4SF1, TM7SF3, WT1, ATRN, GZMK, PARP8, GPX1, TRO, ENTPD4, LZTS3, SERPINA1, DEGS1, AGPAT1, SERPINB4, WNK1,
TIAM1, TBX3, SERPINB9, LPCAT4, ADAM28, S100A9, TRAK1, CA12, MRPS16, TNNT1, AHSG, DCK, CITED2, EHMT2, SPON1, TPP1, MED13L, BTG3, BST2, RAB11FIP1, GPATCH8, SLC24A3, DHRS2, GAS6, IFNAR2,
REG1A, GNL3, ADAM19, NAP1L3, CNN3, CD8A, S100A8, IGFBP1, REG3A, TMT1A, ADRB2, CACNA2D2, CNPY2, S100A14, SERPINA3, IL1RN, TRIB2, RNF128, ALB, VPS28, FTO, LAMA5, PAK3, TUBA1A, TOMM20,
SRC, RNF38, SULT1C2, SLPI, TUT4, PIM1, CHD7, APOB, TTC3, SOX9, GPC3, VAT1, CHPT1, EPHB2, GFPT2, CSGALNACT1, CNOT4, INSIG1, HIVEP1, PIK3CB, CFB, ENO2, EIF5A, PITX1, LTA4H,
NTS, ARF3, MEIS1, GALNT10, B4GALT5, DNAJC12, SLC2A3, RIMS3, SELENOP, BCAM, CS, CFD, SLC1A4, RCAN1, ZMIZ1, HLA-DRB1, RBM34, PPP1R12A, CA9, FN1, TLE4, RGS4, PLAT, SERPINA5, GLO1,
APOA1, BPGM, ADARB1, POLG2, HBZ, COL4A5, MXI1, TLR4, ALDH2, DEFB1, CXADR, PLCB3, RNF5, PRKAR2B, GAB2, DGAT1, JAG1, MSLN, LAMB1
